BRD-K70851631
Homo sapiens, Harmonizome dataset LINCS L1000 CMAP Chemical Perturbation Consensus Signatures

Set type: small molecule perturbation
Association: gene-small molecule associations by differential expression of gene following small molecule perturbation
Measurement: gene expression by L1000 assay

Increased expression (222):
TOP2A, MED1, ZNF146, GSTZ1, NF1, SYPL1, GSPT2, PRMT2, DHX9, SYNRG, PSMD3, GSE1, CDKN1B, NOX1, SLC35A1, MSH6, TBCB, LMNB1, CWC25, TASOR, KIDINS220, YEATS2, PGRMC1, FEM1B, BUB1B,
SUGP2, VSTM4, EXTL2, GSTM4, PARL, RRM1, M6PR, CNTRL, MAGEF1, BUB1, ZNF302, TAF7, AHCYL1, PTPN12, KDM1A, NPEPPS, SPP1, PIP4K2B, ADGRL2, GSDMB, TUT4, TMEM255A, CLEC4M, ANKRD6, ZNF671,
FANCL, XPO1, SAMD14, PCNX4, PAXBP1, DRC4, ARHGAP44, APPBP2, TMEM248, HADHB, RPA2, PRPSAP2, SUPT16H, CCDC71, TNC, ITGB7, SATB1, ACAD10, PLAAT4, ARID5A, CPNE3, ZDHHC11, DNAH2, GGA3, ALDH9A1,
STARD3, MATK, RNASEL, TRMT13, MFN1, HNRNPF, ACIN1, CENPF, PRUNE2, PLAG1, PPFIBP2, RPAP3, AP5M1, CAND1, SMC3, GMPR2, CRHR1, EIF4H, POLG, DDB1, ELAVL3, SF3B1, CPEB1, DNAJC13, MC1R,
LRRC31, TIA1, COL1A2, COL4A1, MAGEH1, EIF2B5, DIRAS3, SH3BGRL, ENGASE, SDHA, TUBB2A, CEP43, MCCC1, GBP1, PLSCR4, AVL9, ATAT1, SON, CBX5, HOXB3, CLIP3, RPRM, GRB7, ANKRD17, CDC5L,
KLHL3, PRKY, ICMT, GPHN, GSTA4, NAE1, DPY19L2P2, DMXL1, NASP, JUN, DNMT1, TCEA2, NSUN5P1, GLRB, EPHB3, PHF3, USP33, UBXN4, TNS2, DLG3, TDRD12, ZNF451, THRA, CDC50A, YWHAQ,
CRKL, IMMT, STX16, RHOT1, MAP3K4, PNISR, USO1, NUP205, ZNF85, KDM3B, IGFBP5, EFCAB14, PCGF2, C2orf68, DYNC1I2, KANK2, IGF2R, DLG5, DGLUCY, MBTPS1, ZFP36, MYLK, SMARCE1, ZNF43, SELENOP,
CHST4, NIPSNAP2, KCNN2, SNAP91, DDX3Y, CUL4B, WASHC5, NSF, PLCB4, WEE1, ANGPTL4, ASTN2, BCLAF1, TWF1, TPX2, LAT2, GBP2, SLC1A1, ATRX, CER1, RAB22A, MAGED2, NCOA6, ZNF74, PUM1,
APOL1, DYNC1LI2, ACAP2, HDHD5, NCAPG2, SFI1, METTL17, UTP18, TSHB, RYK, TFCP2, RBFOX2, SLC25A36, BTN3A1, TERF1, DHFR, PPP2R3A, NSUN5, WRAP73, ACTG2, CHERP, PTCH1

Decreased expression (251):
DKK1, IL5RA, RPL3L, DPM2, SLC66A2, MYF6, DDN, ERVMER34-1, IL4, SYNGR4, GLRX2, AIMP2, CYB5R1, ELP5, MANF, SKIL, PYGM, SLC68A1, NOP14, ANKRD40, CHPF, LAGE3, PDXK, EPHA7, C3orf52,
REPS2, IL1B, FGF21, AKR1C2, CHD1, MYOZ1, ZNF79, PLA2G10, ATXN7L1, HTR7, MB, GLB1, EIF4EBP1, EGR1, CHKA, DIO2, SPCS3, PDIA2, DDA1, TPD52L2, CCR3, DOCK5, ENDOG, PROC, AKR1C1,
TEX14, ARR3, NHP2, MGMT, SGCA, SYNPO2L, PARD6B, SSR4, CRELD2, CIDEC, TRDN, FKBP11, HSPBAP1, AP5S1, SMPX, CCDC85C, USP4, GMPPA, SOCS2, GPR176, HK1, PPP4R4, TNNC2, PNPO, PRKAA1,
THSD4, ASGR1, TEX11, GID4, CHPT1, FSTL4, MXD4, P3H4, HOXC13, STC2, EXOSC8, DECR2, KRT33A, CDKN2A, LDB3, TMX2, LETM1, FKBP1B, NFKBIE, MYH2, NADK, SNCA, LONRF3, R3HCC1L, TWNK,
SSUH2, ALG5, MCUR1, PRM1, MICAL2, PRELP, UROS, FRS2, UGGT1, CSRP3, SLC6A9, ASIP, SSX3, APOBEC2, LGALSL, ASGR2, MYL11, PPP1R15A, SERTAD3, BCL2L1, PTGS2, HPSE, ATF4, MYH1, ATP2A1,
IDS, CRADD, GRPEL1, ZNF593, APOH, BRDT, AVPI1, CYP27A1, ERO1B, KLF1, NOP10, PDGFA, RAB30, MAFG, TMEM209, AMBP, VPS37B, CACNG1, APOC3, PRDX6, GNRH2, ADAM2, ASB7, DSE, KRT4,
CORIN, MYH6, S100P, TNNT3, WIF1, TFG, PLEKHF1, ACTL7B, BRSK2, PACC1, TXNDC15, BCAS3, CD36, DUSP13B, STMN3, CDR1, RYR3, PRELID3A, HBQ1, SLC39A4, TXNL4A, BUD23, SPAG11B, HIRIP3, LRRFIP2,
SLC14A2, AMPD1, LSM4, DNPEP, G0S2, TSLIG2, QPCTL, ATXN2L, TNNI1, DNASE1L1, ABHD8, TCP11L1, SRD5A3, PPP6C, SDF2L1, NIBAN1, BBLN, CA6, TIPIN, KLF3, PTK6, YOD1, ATP6V0B, PKP1, DNTT,
PIAS2, ELOVL2, TRIM46, ANPEP, ADGRE2, XYLB, NPPC, CDKN2B, GTF3A, PAK1IP1, RRAS, CA3, ICAM5, SPANXD, OR1A1, SLC2A8, FBLN5, KCMF1, NDUFAF3, USP32, FER, LRIT1, CBLL1, GPR32, CHST15,
RWDD2B, BTNL8, PPBP, LMCD1, CBR3, RIPK1, KHNYN, MBD1, FGL1, SMPD2, CCDC59, SOCS7, AP3S2, SAP30BP, CYP27B1, SOX21, RBFOX1, MAPK4, IER5, AURKAIP1, TULP1, PRM2, GABRP, HPS4, SIL1,
H1-0
